Set: Purmorphamine
Species: Homo sapiens
Database: Enrichr library LINCS L1000 Chem Pert Consensus Sigs
Set type: genes differentially expressed after treatment with a drug or compound
Resource: https://maayanlab.cloud/sigcom-lincs/#/Download

Up-regulated or higher (248):
IL13RA2, PLAAT4, NKG7, USP18, GPRC5A, CST3, GOLGA8A, CAMK2N1, PPP3CB, TMEM38B, QSOX1, TSPAN4, ASAP2, SLC35A3, ASNS, BANK1, TGOLN2, MCUB, HES1, NOX4, NID1, CLEC2B, ZFPM2, OAS2, VPS45,
NID2, RAMP1, WTAP, CTSK, RNASET2, GALC, RERE, DEFA5, ERLIN2, GALNT12, AKR1B1, CCL8, INAVA, PCGF2, TMEM106C, IFITM3, ISG15, AKR7A2, MT1G, TRIM68, PLAU, MMP11, GSDME, ORAI3, ENO2,
GOLM1, QPCT, COA3, MSRB2, PRF1, FGL2, TCIM, PLEKHA5, MUC5AC, MAN1C1, PBLD, AOC1, IFI35, HDDC2, RBKS, VOPP1, PDZRN3, PCK2, P4HTM, ATP8A1, ACP2, JUN, DUOX2, WASHC3, PFKP,
GULP1, P4HA1, HEXA, NT5E, BTBD3, LY96, HOXA10, OSR2, TIPARP, PLAC8, RPS4Y1, ATRAID, OAS1, PRKCB, NAP1L3, CHN2, SMPDL3A, KRCC1, IDO1, REG1A, SLC25A17, ENPEP, GNLY, SUCLG2, PLOD2,
CCNG2, EZH2, CYBRD1, TRMT5, STAMBP, ARHGEF2, PDE10A, TRAF5, IFITM1, IL2RB, PEG3, IPCEF1, SPOCK1, PRKACB, NDP, NPY, CDC20, REG3A, VGLL4, VEGFA, S100P, MMP1, PENK, BIK, RNF167,
REG1B, ENPP1, DNAJC12, RNF144A, SESN1, BST2, FRZB, PLAAT1, ARG2, ACSL5, KYNU, MDK, VLDLR, CCDC92, MYO10, CD69, BCHE, ABCB6, CDK19, FOSL1, AGR2, DDIT4, SCN3A, ASPN, CD8A,
ARPP21, CCL5, PCSK1, JADE2, SPON2, ZMIZ1, DUSP4, COL9A2, STC1, TMX4, HK2, SLC16A4, MTMR11, MYLIP, C1QTNF3, AMIGO2, KCNJ16, OPN3, ZWINT, CHAC1, BABAM2, PLAT, C2CD5, PHLDA1, PCP4,
ISG20, SEMA4C, ARHGEF9, ATP6V0E2, EVI2A, MYL6B, CDCP1, HEBP1, CCL4, CDC25B, IGFBP1, MUC13, EFHD2, YPEL1, CSGALNACT1, MARCKSL1, HNMT, CYP1B1, GALE, DECR1, DCLK1, CXCL11, SERPINB6, SH3BP4, AKAP7,
SHMT2, ALDH3A2, VAMP5, CPVL, PFKM, KCNE4, PPP1R1A, KLHDC2, PSPH, C2, NUPR1, GSTM3, TMEM158, GLB1, PPIE, MLPH, NQO1, ALG6, CDKN2C, TIA1, CD38, EPCAM, HMGB2, PSMB9, OLFM4,
PPP2R3C, TSPAN1, SI, GNG11, TRIB3, SIDT2, COL4A6, SERPINI1, P2RY14, TYMS, MFF, GTF2H5, SALL1, GRIA2, TGIF1, DACH1, GZMA, NLGN1, GPM6A, SCG5, RHOBTB3, PBX1, CTNNA2

Down-regulated or lower (246):
ABLIM1, ACAT2, AGT, AHSA1, ALCAM, ANGPT1, ANKHD1, AP1S1, AQP1, ARG1, ASAP1, ASS1, AZGP1, BBOX1, BICC1, BICD2, BPGM, BTG3, C3, C4BPA, C6, C7, CA2, CALML3, CAV2,
CCND3, CD14, CDK7, CDR2, CETN2, CFTR, CGA, CHD1, CHERP, CHI3L1, CHN1, CHP1, CLIC5, CLINT1, CLTB, CNN3, COBLL1, COL1A1, CRABP2, CRK, CRYAB, CST6, CTSD, CX3CR1, CYB5A,
CYBB, CYP4B1, CYP51A1, DAB2, DDX21, DEFB1, DHCR24, DHCR7, DLAT, DMD, DNAJB9, DOCK9, DSC2, DSC3, DSG1, EBP, EEF1A2, EHD2, EIF2S3, EIF4G1, EIF5A, EIF5B, ELAVL1, ELL2, EMP2,
ENSA, EPPK1, ERG28, FABP4, FABP7, FADS1, FASN, FASTKD5, FBXW7, FDPS, FGFBP1, FGG, FHOD3, FILIP1L, FKBP5, FLRT3, FOXC1, GAB2, GAL, GAS1, GAS6, GJA1, GNAI2, GPATCH8, HCCS,
HERPUD1, HMBOX1, HMGCR, HMGCS1, HSP90AA1, HSPA4L, HSPA6, HSPA9, HSPD1, HYAL1, IDE, IDI1, IL6ST, IL7R, INSIG1, IPO7, ITGBL1, JMJD6, JRKL, KCTD12, KLF6, KLF7, KLK10, KLK11, KLK6,
KLK7, KLK8, KRT1, KRT14, KRT23, LAMP3, LAPTM5, LDLR, LDOC1, LIMCH1, LPL, LRRC59, LSS, LTBP2, LTF, MAPT, MATN2, MBD2, MCM3AP, ME1, MGLL, MSMO1, MTUS1, MYH10, MYL9,
MYO1B, NCALD, NDEL1, NDNF, NEBL, NEDD9, NEFM, NFIB, NFYA, NME4, NNMT, NOLC1, NOP16, NR2F2, NSDHL, NUDT9, ORM1, OXTR, PAICS, PBK, PDZK1IP1, PELI1, PIEZO2, PIP, PPA1,
PPRC1, PSMA7, PSMD12, PTPN1, PTRH2, R3HDM4, RABGGTB, RAD23A, RALA, RAMP3, RAPGEF5, RASA4, RBMS1, RDX, RGCC, RRAS, RRS1, SAP30BP, SC5D, SCD, SCGB1A1, SEC14L1, SFTPA2, SFTPB, SFTPC,
SFTPD, SLC17A5, SLC1A3, SLC26A2, SLC31A2, SLC34A2, SLC7A6, SLIT2, SLPI, SNX7, SORL1, SPARC, SPINK5, SPON1, SPTLC2, SQLE, SYBU, SYNPO, TACSTD2, TAGLN2, TCERG1, TENT5A, TFG, TFRC, TGFBR2,
TGM2, TIMP3, TMEM41B, TMEM70, TNC, TNFAIP2, TRAM1, TRIM29, TUBB2A, TYRP1, UBAP2L, UBE2G2, UFM1, UGCG, UTP14A, UTP3, VPS72, WWC1, XPO7, ZFHX4, ZYX
